# CPC006 NCIH2073 6H-phorbol-12-myristate-13-acetate (pma)-10.0

Organism: Homo sapiens
Source: Enrichr library LINCS L1000 Chem Pert
Set type: genes differentially expressed after treatment with a drug or compound
Resource: https://clue.io/

Up-regulated or higher (190):
PPARG, HEMK1, CASP10, LILRB3, FZD3, KAZALD1, GPAA1, DNAJC22, CHRNG, ATP2C1, SGF29, ABCA4, CACNB2, ATF1, CD164, ACTB, ZNF451, NR3C1, CRY2, TP53, HSD17B11, KIF5C, FMO2, MAGED2, AK2,
CTBP2, ITGA2B, SIRT3, CHMP1B, APOC1, CCR9, HTR5A, JPT2, DHRS7, NUDT7, EPB41L3, KLHL27, HNRNPH3, NXT2, CA4, FOXI1, CLDN7, ME2, TPI1, IPO9, ATXN10, AP3S2, RUVBL1, EIF1AX, ZNF287,
COL1A1, APOBR, ATP6V0C, PTK2B, KIF18B, ATP6V0A1, ATXN2L, CDC40, ACAA2, TALDO1, BICD2, EPOR, ZC3H7B, DLEC1, DDX18, BNIP3L, GTF3C2, PWP1, BCL10, ATP1A1, FAM149B1, CBX3, IL17RC, EHD1, FLT1,
FZD1, CCND1, XRCC4, GBX2, NOS3, PHKB, ATP2B1, ARG2, SYK, DKK3, RAP1GAP, CLDN15, TANC2, ILK, MEST, ARTN, C1orf35, HNF4A, B4GALT4, ATP6V0A2, BRWD1, ARHGAP19, TMCO1, ESYT1, SPAG7,
CCDC106, GTF2H2B, CAMK1D, ADCYAP1, ABCA6, ATP5F1D, NR0B1, MTERF3, DIP2A, CORIN, CLN5, DEXI, APOE, SLC14A2, STK10, AAK1, NTRK2, AQP1, RASGRP2, OR2B2, DIPK2B, BAIAP2, APBA1, LAMB4, ETAA1,
HKDC1, GINS4, ARHGAP22, PCM1, ADAM28, BMP10, CDC20, KLF3-AS1, TATDN2, B9D2, AGL, DNTTIP2, ABCA5, KCNQ2, HDAC6, STX1A, FLNA, ARID1A, AURKA, IL4R, ABLIM1, CLN8, HMX1, MTCL1, EMC7,
ABI2, KCNA2, GPATCH1, XBP1, EPHA3, CD84, DMWD, TCF12, EN2, ATF2, LEPR, ACTG1, CARMIL1, CAMK1G, ADD3, CFH, ADH5, BCKDK, RUSF1, ANKMY1, GLUL, ALG12, EIF4E, CNPY2, AGO2,
BIRC2, PTPN22, DERA, CEP72, CNMD, ST8SIA3, ARID5B, ESR1, PPFIBP1, ACOX3, NR3C2, GLI2, DCTD, CEP85, ALDOB

Down-regulated or lower (70):
PLSCR2, DYRK2, SMNDC1, LMX1B, BCLAF1, DSG2, RFPL2, SSTR3, ITIH4, TMEM258, SOD2, ANGPT2, GJD2, COPZ1, CD1B, GNPDA1, CD4, PLXNA1, PLP1, BRD4, AGPAT4, REEP4, TNFRSF4, CALM3, CLN3,
AGGF1, STAT5B, GATA3, PLS3, ASS1, ADCK2, APOOL, NOC2L, MARS1, TNIP1, EP300, PODXL, TAFAZZIN, CDK13, CHD8, HOOK2, SLC29A1, AGPAT3, CRB1, OXCT1, FASTKD1, ARF6, LPGAT1, GDI2, MYO1F,
RNASEH2A, PLXDC1, TAPBPL, SRC, PRX, RPL18, SPINK2, ABCA1, METTL4, PTPRJ, RIMS2, GDF3, MPP3, PPWD1, AKAP8L, CPNE6, PRKCI, SLC38A6, KLK13, RPAP1
